Organism: Homo sapiens
Source: Harmonizome dataset Tahoe Therapeutics Tahoe 100M Perturbation Atlas
Set type: drug perturbation
Association: gene-drug perturbation associations by differential expression of gene following drug perturbation
Measurement: gene expression by RNA-seq

Increased expression (100):
FTH1 GRAMD1B MT2A ACTG1 EEF2 AKAP12 MCL1 PM20D1 UBASH3B HSPA8 BRD2 CALR SMOC1 TBC1D8 MYH9 FAM107B FLNA NR4A2 HLA-B HIVEP2 SAMD4A DOCK4 ANKRD11 PPP1R15A GBE1
USP36 ABL2 EIF3A TPM3 MACF1 SRRM2 RPL3 POLR2A SFPQ FLNB BASP1 EGR1 CCNL1 COPA CRIM1 PRRC2A PLEC PFKFB3 APP LAMA5 DDX39B ADM HLA-A ARIH1 CYP24A1
IGF1R IL6 FMNL2 HNRNPA1 JUN CSNK1A1 SMAD3 WWOX NEDD4L HLA-C CMIP EPG5 RPS4Y1 RBM25 LOC102724023 UBAP2L WAC ATP11A DSCAM PRRC2C UBR5 LAMC2 SPTBN1 EIF5 NR4A1
SUPT6H DCAF8 AATF NDRG1 NFE2L1 SVIL ANGPTL4 PITPNC1 CCNY DNAJC5 SF3A1 SUPT5H CTBP2 PDE8A HSPA9 CXCL2 CABIN1 HGS MSN ACTN1 RCOR1 RPL7A APLP2 SQSTM1 ITGB5

Decreased expression (100):
GAPDH, HSPA5, FTL, ERO1A, VIM, TFPI2, S100A6, ROBO2, TMSB10, NQO1, S100A10, RPL19, RPLP0, PFN1, PTMA, RPS21, HSP90B1, CALM2, RPS25, TOP2A, RPLP1, PABPC1, RPL34, STC1, LANCL1,
EIF1, TMEM123, TXNRD1, PDE4D, PDIA3, COXFA4L3, RPS24, RPS5, SRGN, NEGR1, LGALS1, PYGL, HMGA1, CANX, DST, PDIA6, AHR, HMGB1, RPS8, MKLN1, LDHA, DENND4A, RAD21, DYNC1LI2, ARL6IP1,
ITGB1, USP3, TFPI, BICC1, EFNA5, NAMPT, RPL30, RHOA, RPL7, BABAM2, S100A9, RPS23, DEK, RPL8, TAGLN2, SCD, EHBP1, SLC25A5, SLC2A3, TKT, ADGRG6, ENO1, MYL12B, NAP1L1, RPS20,
TUBA1B, RPS15, CHN1, MYL12A, HP1BP3, RPS16, YWHAE, RPL23, AHNAK, SERF2, HSPD1, RSL1D1, RPS6, RPL23A, NUCKS1, THSD4, SRGAP1, GOLT1B, LMAN1, MAP1LC3B, MTHFD1L, AK1, SEPTIN7, ITFG1, RPL11

Gene set: Cepharanthine_NCI-H2030
Cepharanthine perturbation in NCI-H2030 cell line (Tahoe Therapeutics)
